# Tet2 KO mouse GSE27816 sample 457

Organism: Mus musculus
Source: Enrichr library Gene Perturbations from GEO
Set type: genes differentially expressed after knockdown, knockout, mutation or overexpression of the named gene
Resource: http://www.ncbi.nlm.nih.gov/geo/

Up-regulated or higher (307):
B2m, D2hgdh, Tpm3, Cyb561d2, Hsd17b1, Trmt2b, Zfp12, Rps27rt, Abi2, Prpf19, Lpcat2, Pym1, Polr3gl, 9030619P08Rik, Zfp26, Dusp5, Rbm45, Tspan13, Adgrl4, Lst1, Snrpg, Osbpl8, Raly, Med19, Nudt3,
Ifitm1, Sf3b5, Kctd9, Tal1, Ptpa, Ndufa13, Vamp7, Gabarapl1, Nlrp10, Igfbp4, Perp, Egr1, Eif2s3x, Snrpf, Ccr2, Fndc10, Mansc1, Rps8, Sigirr, Gja1, Rpl19, Igkv6-23, Cxcr4, Erdr1x, Crebrf,
Nsmce1, Apobec3, Selenok, Lyz1, Lsm12, Spib, D3Ertd34e, Nnt, H2-T22, Hsd17b10, Dmac1, Crlf2, Tmem185b, Mrpl24, Selenop, Naa38, Dctn3, Cd48, Aga, Ier3, Fcer1a, Morn4, Brk1, Romo1, 2310066F23Rik,
Fos, Bnip5, Rnase6, Lsm4, 1600020E01Rik, Fubp3, Prickle3, Pyurf, Rpl41, Rpl18, Grcc10, B230337E12Rik, Tfec, Hyi, H3c2, Timmdc1, Igkv8-30, Gm10269, Ubald2, Nop10, Crls1, Mrps30, Atp5po, Tbca, Rpl35,
Ptger4, Nemp2, Eeig2, Fuca1, Fabp5, Gimap9, Banf1, Msl3, Rtraf, Rpl3, Cat, Phpt1, Dusp6, Atp6v0e, Mecom, Adipor1, Pgap2, Mrpl41, Smim11, Nfe2, Rabggtb, Hmga2-ps1, Ptprcap, Ndufb7, Etfrf1,
Med30, Gdpd3, Rsl1, Adgrg1, Otud1, Ypel5, Hint1, S100a11, Kctd6, Necap1, Edc3, Eif3k, Cope, Rps26, Pkd2, Iglc2, LOC100040377, S100a8, Gpr171, Park7, Polr2i, Arl6ip4, Krt18, Oxnad1, Sdhaf4,
Atxn3, Rpl21, Slc35e3, Idnk, Ffar2, Snrpe, Prdx2, Ndufv3, Fxyd5, Saraf, Atp5f1d, Akr1c13, Mfsd6, Btbd19, GM3601, Ccl9, Commd3, Rpl14, Rps28, Snrpd1, Josd1, Mbd6, Acot2, Ndufs7, Mrpl50,
Rpl28, Rpl17-ps10, AW112010, A130088B03Rik, 2310022A10Rik, Ptp4a3, S100a1, Hcst, Rnf7, Ubc, Plaat3, Selenow, F2r, 5330406M23Rik, Psmb9, Pebp1, Slc2a1, LOC100505027, Atp5me, Timm17b, Gmfg, Marcksl1, Iah1, Gp5, Tax1bp3,
Dynlt2b, Nat9, Lyz2, Ncapd3, Selp, Ankrd50, Rpl22, Spns3, Tes3-ps, Lratd2, Fam3c, Rab33b, Nop53, Slc39a1, Ndufa7, Prr13, Aprt, Retreg1, Ndufa8, Dpysl2, Mief2, 1700018L02Rik, Ctla2a, Rpl36, Bag1,
Gm12481, Hint2, Jpt1, Myct1, Acsf2, Cox7a2l, Nenf, Coa3, Use1, Erg28, Hmga1b, Myadm, Xist, 1110002L01Rik, Tsc22d1, Tet2, Ndufs8, Pacsin2, Mpl, Mrpl33, Cirbp, Clta, Mrps18c, Uprt, Anxa4,
Tmem230, Camp, Tmem176b, Smim3, Gltp, Hmga2, Vasp, Dap3, Ndufa6, Tuba1a, Uqcrc1, H2-Q7, Bola2, Rps18-ps6, Rgs18, Lpar6, Dynlt3, Etfb, Dhrs3, Tceal9, Jund, Klhl23, Dusp1, H2-Q6, Jchain,
Ndufb11, Ctla2b, Commd8, LOC100504128, Tbrg1, Pbdc1, Ngp, A030001D16Rik, Med11, Acat2, Pigbos1, Cenpq, Eif3i, Smim7, Gm2223, Blmh, Sec61g, Dlg3, Tmsb10, Akr1c12, Laptm4a, Ss18l2, Uqcc2, Supt4b, Bloc1s2,
S100a9, Kbtbd2, Glo1, Tspan4, Cdca5, Ccl4, Phf13

Down-regulated or lower (293):
1110059E24Rik, 2600001M11Rik, 2700079J08Rik, 4930579G24Rik, 4932433N03Rik, 6430706D22Rik, Abcd3, Abce1, Abhd11, Abhd17c, Adcy7, Adgrl2, Adi1, Ahsp, AL118220, Ankrd13a, Anxa3, Ap3s1, Arcn1, Arhgap11a, Arid1b, Arl1, Arl3, Atp11b, Atp5f1a,
Atp5f1b, Atp5mc3, Atp5mk, Atp6ap2, AU022434, Bag6, Basp1, Baz1a, BC005537, BC094435, Bccip, Bend3, Blcap, Ca1, Cacybp, Calr, Ccna2, Ccnd1, Cct6a, Cd47, Cdc25b, Cdipt, Cebpa, Ces2g, Chdh,
Chordc1, Ckap4, Cks2, Clk1, Cnn3, Copz1, Cs, Cse1l, Csf1r, Cst7, Ctdsp1, Ctse, Ctsg, Dcaf13, Ddx3y, Dhx9, Dnajc8, Dnmt1, Dntt, Dock11, Dstn, Edf1, Efhd2, Egln1, Eif2s3y,
Eif3a, Eif3b, Eif5a, Elane, Elmod2, Elob, Emb, Esco1, Etfdh, Exosc9, F13a1, Fam107b, Fam168b, Fbl, Fkbp2, Foxred2, Frmd4a, Fstl3, Furin, G3bp1, Gar1, Gas5, Gata1, Gata2, Gipc1,
Gm13430, Gm16374, GM19420, GM19558, Gm19579, Gm2710, Gm4076, Gm8225, Gm8801, Gnai2, Gnl3, Gpc1, Gtf2i, Hars1, Hat1, Hdgf, Hes6, Hk2, Hnrnpa3, Hnrnpm, Hnrnpr, Hnrnpu, Hp, Hpf1, Hps3,
Hpse, Hsp90ab1, Hsp90b1, Hspa5, Hspd1, Hsph1, Hycc1, Il31ra, Inpp5d, Ints7, Irf8, Iws1, Kctd20, Kdm2b, Kmt5a, Kpna2, L3mbtl2, Lamp1, Lamtor3, Larp1, Ldha, Lgals1, Lmnb1, LOC100044627, LOC100048552,
LOC100503055, LOC100504952, Lsm6, Luc7l3, Ly6c1, Ly86, Mak16, Manba, Manf, Mapkapk3, Mcm3, Mcm4, Med21, Micu2, Miga2, Mnd1, Mpo, Mrfap1, Mrpl16, Ms4a3, Ms4a6c, Mt2, Mtm1, Mtmr4, Mtmr9,
Naf1, Nap1l4, Nars1, Naxe, Ncf4, Ndufc1, Nherf1, Noa1, Nol10, Nolc1, Nop56, Nop58, Npm1, Nptn, Nt5dc2, Nubpl, Nxt1, Optn, Orc2, Osbpl11, Ostm1, P4hb, Pabpc4, Padi2, Pcna,
Pcnp, Pcnt, Pdia4, Pfas, Pigf, Pgrmc2, Phgdh, Pigo, Pkm, Polr2g, Ppil4, Prex1, Psmc4, Psmd12, Psmd5, Pus7, Pwp2, Qser1, Rasa3, Rbbp4, Rbm22, Rcc2, Rell1, Rhob, Rmdn3,
Rnf40, Rpl23, Rpl31-ps17, Rpl36a, Rps2, Rps3a1, Rps6, Rps6ka1, Rrs1, Rsrp1, Ruvbl1, Sacm1l, Scamp3, Sdf2l1, Sec13, Sephs2, Serinc3, Serpinf1, Set, Setd1b, Slc22a3, Slc25a24, Slc25a44, Slc43a3, Smarcd2,
Smc4, Smdt1, Smg7, Snhg8, Snrpd3, Snx17, Snx5, Spcs2, Srp68, Srsf6, Supt16, Supt6, Taf1, Taf5, Tbc1d2b, Tent4b, Tent5a, Tfdp1, Tgoln2, Thumpd1, Tigd3, Tk1, Tmed9, Tmem170b, Tmem18,
Tmem181b-ps, Tmem234, Lcp1, Trim25, Ttc13, Twnk, U2af1, Uba2, Ugt1a10, Usp7, Vcp, Vdac2, Wdr5, Zbed4, Zcchc10, Zfp212, Zfp251, Zfp384

Study: GSE27816
